Pitx2 KO mouse GSE50399 sample 3058
Mus musculus, Enrichr library Gene Perturbations from GEO

Study: GSE50399
Set type: genes differentially expressed after knockdown, knockout, mutation or overexpression of the named gene
Resource: http://www.ncbi.nlm.nih.gov/geo/

Up-regulated or higher (461):
1200015M12Rik, 1200016E24RIK, 2310022B05Rik, 2700079J08Rik, 3930401B19Rik, 9530006C21Rik, Abcc9, Acadl, Acadvl, Acat1, Acta2, Actg1, Adgrf5, Afap1l1, Ak1, Akr1a1, Akr1b1, Alas2, Amd1, Anapc5, Ankrd1, Antxr2, Anxa5, Apobec2, Apoe,
Appl2, Aqp1, Arhgap21, Arpc3, Art3, Asb11, Asb2, Atp1a1, Atp5f1d, Atp6v1f, AW549877, Bag1, BC094435, Bicc1, Bnip3, Bud31, Ca14, Calm1, Calr, Capns1, Casq2, Cav1, Cavin2, Ccn2, Cct2,
Cd81, Cd93, Cish, Clu, Cluh, Cmya5, Col1a1, Col1a2, Col3a1, Col4a1, Col4a2, Col4a5, Col5a2, Col6a1, Col6a2, Col6a3, Copa, Cox14, Cox7c, Cpe, Crip1, Crip2, Crybg3, Cs, Csrp2,
Cst3, Cstf2t, Ctbp1, Ctnna1, Ctnnb1, Dag1, Dbi, Dcn, Dctn6, Ddit4, Ddx17, Ddx3y, Dennd5a, Depp1, Dhrs11, Dhrs7c, Dnajc15, Dnajc7, Dnajc8, Drap1, Dstn, Dync1h1, Dynlrb1, E430024C06RIK, Ech1,
Eci1, Eci2, Eef1a1, Eef2, Ehmt1, Eif1, Eif3c, Eif3d, Eif3f, Eif3k, Eif5a, Eln, Elob, Emg1, Eno1b, Epas1, Erdr1x, Errfi1, Esam, Etfb, Fabp4, Fabp5, Fam120a, Fam174b, Fdx1,
Fermt2, Fh1, Fhl2, Fkbp1a, Fkbp3, Fmc1, Frmd5, Fstl1, Gata6, Gatd3a, Ghitm, Glrx5, Gm10268, Gm10335, Gm10336, Gm10709, Gm12481, Gm12508, GM20253, GM3601, Gm5526, Gm5805, Gm6402, Gm6788, Gm8225,
Gnb2, Got1, Gpi1, Gpihbp1, Gps1, Gpx3, Grb14, Grcc10, Gstp1, Gtf2a2, Gyg1, H19, H2az1, H3f3a, H3f3b, H3f5, Hacd1, Hadha, Hamp, Hdlbp, Herpud1, Hhatl, Higd2a, Hint1, Hk2,
Hprt1, Hsp90ab1, Hsp90b1, Hspa5, Hspd1, Idh2, Idh3b, Idh3g, Ifitm3, Igf2, Igfbp5, Immp1l, Irs1, Itga7, Bri3, Kcna5, Klf15, Klf2, Klf9, Klhdc3, Kpna2, Lama2, Lamp1, Lamp2, Larp4b,
Lclat1, Ldb3, Lgals3, Limd1, Lims2, LOC100048552, LOC100503055, LOC100504120, Lsm7, Ltbp4, Ly6c1, Lyz1, Map1lc3a, Map1lc3b, Map7d1, Mapkapk2, Mapre1, Mat2a, Mbnl1, Mcl1, Mcrip2, Mcrs1, Mef2a, Mgp, Mindy2,
Mknk2, Mlf1, Mlf2, Mmadhc, Mmp2, Morf4l1, Morf4l1-ps1, Morf4l2, Mpi, Mrfap1, Mrpl12, Mrpl22, Mrps6, Msrb3, Psap, Myadm, Mybphl, Myh6, Myl3, Myl6, Myl9, Mylk3, Myo18a, Myom1, Myom2,
Myoz2, Myzap, Naa20, Naca, Nap1l4, Nckap1, Ndufa10, Ndufa13, Ndufa2, Ndufa7, Ndufb7, Ndufb8, Ndufs1, Ndufs3, Ndufs5, Ndufs6, Ndufv1, Neat1, Nebl, Nedd4, Nexn, Nfix, Nfkbia, Nme2, Nnt,
Noct, Nsfl1c, Nudt3, Oat, Oaz1, Oaz1-ps, Obscn, Ogdh, Osbp, P4hb, Pabpc1, Palld, Pcbp1, Pcna, Pde4dip, Pdgfrb, Pdk2, Pebp1, Pfkm, Pgk1, Phf5a, Phpt1, Picalm, Pkm, Plagl1,
Plekhf1, Plin4, Plpp3, Pnp, Popdc2, Postn, Ppargc1a, Ppia, Ppib, Ppic, Ppp1ca, Ppp1cc, Ppp1r14c, Ppp2r1a, Ppp2r3a, Prkar1a, Prpf8, Psma2, Psma7, Psmb6, Psmc3, Psmc5, Psmd12, Psmd8, Psme4,
Ptp4a2, Ptp4a3, Ptpmt1, Pxdn, Pmp22, Tns1, Pygb, Rab6a, Rab7, Rabggtb, Rac1, Rack1, Ramp2, Raph1, Rbm20, Rbm38, Rbms1, Reep5, Rgcc, Rheb, Rhob, Rhobtb1, Rhoj, Rhoq, Rnase4,
Rnaset2a, Rpa1, Rpl10, Rpl10a, Rpl14-ps1, Rpl17-ps10, Rpl17-ps9, Rpl18a, Rpl21, Rpl22l1, Rpl27a, Rpl3, Rpl35a, Rpl36al, Rpl37a, Rpl4, Rpl6, Rpl7a, Rpl8, Rplp0, Rplp1, Rplp2, Rps10, Rps14, Rps16-ps2,
Rps18, Rps18-ps6, Rps26, Rps3a1, Rps5, Rps7, Rps9, Rsrp1, Rtn2, Rxrb, Ryr2, S100a11, Samm50, Sar1b, Saraf, Scarb2, Scgb1a1, Sdhc, Sec31a, Serpinh1, Sf3b1, Sfr1, Sgk1, Sh3bgr, Slc25a39,
Slc35f5, Sln, Smad4, Snrk, Snrpb, Snrpd2, Sox18, Sparc, Sparcl1, Spcs1, Sptan1, Sptbn1, Sqstm1, Srl, Ssh2, Sspn, Ssr3, Strn3, Stt3b, Suclg1, Sult1a1, Sumo2, Supt5, Svil, Syngr2,
Synpo2l, Tacc2, Taldo1, Tcim, Tcp11l2, Timm17a, Timm23, Tmem126a, Tmem182, Tmem50b, Tmem65, Tmod1, Tmsb4x, Tmx1, Tpm4, Tprg1l, Trim28, Trp53inp2, Tsc22d1, Tspan3, Txn1, Ubac1, Ubb-ps, Ube2a, Ubxn2a,
Ufc1, Unc45b, Uqcrfs1, Usp2, Vbp1, Vcl, Vcp, Vim, Ybx1, Ywhae, Zbtb20

Down-regulated or lower (139):
- Lmod2 (leiomodin 2 (cardiac))
- Cox4i1 (cytochrome c oxidase subunit 4I1)
- Mpc2 (mitochondrial pyruvate carrier 2)
- Slc25a3 (solute carrier family 25 (mitochondrial carrier, phosphate carrier), member 3)
- Ero1a (endoplasmic reticulum oxidoreductase 1 alpha)
- Tpm1 (tropomyosin 1, alpha)
- Mgst3 (microsomal glutathione S-transferase 3)
- Fau (FAU ubiquitin like and ribosomal protein S30 fusion)
- Uqcrh (ubiquinol-cytochrome c reductase hinge protein)
- Lpl (lipoprotein lipase)
- Atp5pd (ATP synthase peripheral stalk subunit d)
- Gcdh (glutaryl-Coenzyme A dehydrogenase)
- Tnnc1 (troponin C, cardiac/slow skeletal)
- Ccng1 (cyclin G1)
- Ndufc1 (NADH:ubiquinone oxidoreductase subunit C1)
- Coxfa4 (cytochrome c oxidase associated subunit FA4)
- Xist (inactive X specific transcripts)
- Tecr (trans-2,3-enoyl-CoA reductase)
- Tuba4a (tubulin, alpha 4A)
- Ackr3 (atypical chemokine receptor 3)
- Ctss (cathepsin S)
- Mdh2 (malate dehydrogenase 2, NAD (mitochondrial))
- Aldoa (aldolase A, fructose-bisphosphate)
- Coq7 (demethyl-Q 7)
- Fasn (fatty acid synthase)
- Cox6c (cytochrome c oxidase subunit 6C)
- Mybpc3 (myosin binding protein C, cardiac)
- Slc25a4 (solute carrier family 25 (mitochondrial carrier, adenine nucleotide translocator), member 4)
- Hbb-b1 (hemoglobin, beta adult major chain)
- Nppa (natriuretic peptide type A)
- Actb (actin, beta)
- Psmb2 (proteasome (prosome, macropain) subunit, beta type 2)
- Rpl23 (ribosomal protein L23)
- Gpx4 (glutathione peroxidase 4)
- Rps8 (ribosomal protein S8)
- Vdac3 (voltage-dependent anion channel 3)
- Pdk4 (pyruvate dehydrogenase kinase, isoenzyme 4)
- Atp5po (ATP synthase peripheral stalk subunit OSCP)
- Acta1 (actin alpha 1, skeletal muscle)
- Slc2a4 (solute carrier family 2 (facilitated glucose transporter), member 4)
- Ftl2-ps (ferritin light polypeptide 2, pseudogene)
- Rp9 (retinitis pigmentosa 9 (human))
- Rpl39-ps1 (ribosomal protein L39, pseudogene 1)
- Fos (Fos proto-oncogene, AP-1 transcription factor subunit)
- Ckmt2 (creatine kinase, mitochondrial 2)
- Tnnt2 (troponin T2, cardiac)
- Fabp3 (fatty acid binding protein 3, muscle and heart)
- Myl2 (myosin, light polypeptide 2, regulatory, cardiac, slow)
- Tmed2 (transmembrane p24 trafficking protein 2)
- Rpl41 (ribosomal protein L41)
- Csde1 (cold shock domain containing E1, RNA binding)
- Gapdh (glyceraldehyde-3-phosphate dehydrogenase)
- Pln (phospholamban)
- Actc1 (actin, alpha, cardiac muscle 1)
- Etfa (electron transferring flavoprotein, alpha polypeptide)
- Ndufb4 (NADH:ubiquinone oxidoreductase subunit B4)
- Cat (catalase)
- Hspb6 (heat shock protein family B (small) member 6)
- Rps28 (ribosomal protein S28)
- Acadm (acyl-Coenzyme A dehydrogenase, medium chain)
- Chchd10 (coiled-coil-helix-coiled-coil-helix domain containing 10)
- Psmb7 (proteasome (prosome, macropain) subunit, beta type 7)
- S100a1 (S100 calcium binding protein A1)
- Rps15 (ribosomal protein S15)
- Cox8b (cytochrome c oxidase subunit 8B)
- Cox6b1 (cytochrome c oxidase, subunit 6B1)
- Fth1 (ferritin heavy polypeptide 1)
- Cox5b (cytochrome c oxidase subunit 5B)
- Rps13 (ribosomal protein S13)
- Ptgds (prostaglandin D2 synthase (brain))
- Bsg (basigin)
- Ndufs8 (NADH:ubiquinone oxidoreductase core subunit S8)
- Rps29 (ribosomal protein S29)
- Cox17 (cytochrome c oxidase assembly protein 17, copper chaperone)
- Ivns1abp (influenza virus NS1A binding protein)
- Atp5pb (ATP synthase peripheral stalk-membrane subunit b)
- Echs1 (enoyl Coenzyme A hydratase, short chain, 1, mitochondrial)
- Mreg (melanoregulin)
- Acot13 (acyl-CoA thioesterase 13)
- Mdh1 (malate dehydrogenase 1, NAD (soluble))
- Mylk4 (myosin light chain kinase family, member 4)
- Hspb7 (heat shock protein family B (small) member 7)
- Rps11 (ribosomal protein S11)
- Tpt1 (tumor protein, translationally-controlled 1)
- Atp5mk (ATP synthase membrane subunit k)
- Mb (myoglobin)
- Atp5f1c (ATP synthase F1 subunit gamma)
- Lum (lumican)
- Cycs (cytochrome c, somatic)
- Cox5a (cytochrome c oxidase subunit 5A)
- Gm3150 (predicted gene 3150)
- Uqcrb (ubiquinol-cytochrome c reductase binding protein)
- Smpx (small muscle protein, X-linked)
- Gm12191 (predicted gene 12191)
- Rpl31-ps17 (ribosomal protein L31, pseudogene 17)
- Mrps33 (mitochondrial ribosomal protein S33)
- Hspe1 (heat shock protein 1 (chaperonin 10))
- Chchd2 (coiled-coil-helix-coiled-coil-helix domain containing 2)
- Cyc1 (cytochrome c-1)
- Ldhb (lactate dehydrogenase B)
- Ndufa1 (NADH:ubiquinone oxidoreductase subunit A1)
- Atp5me (ATP synthase membrane subunit e)
- Tnni3 (troponin I, cardiac 3)
- Gm13430 (predicted gene 13430)
- Atp5f1a (ATP synthase F1 subunit alpha)
- Rpl38 (ribosomal protein L38)
- AY036118 (cDNA sequence AY036118)
- Bdh1 (3-hydroxybutyrate dehydrogenase, type 1)
- Uqcrc2 (ubiquinol cytochrome c reductase core protein 2)
- Hba-a2 (hemoglobin alpha, adult chain 2)
- Tuba1b (tubulin, alpha 1B)
- Rps27rt (ribosomal protein S27, retrogene)
- Gm4076 (predicted gene 4076)
- Sdhb (succinate dehydrogenase complex, subunit B, iron sulfur (Ip))
- Atp2a2 (ATPase, Ca++ transporting, cardiac muscle, slow twitch 2)
- Ndufb9 (NADH:ubiquinone oxidoreductase subunit B9)
- Tcap (titin-cap)
- Cox7a2 (cytochrome c oxidase subunit 7A2)
- Stmp1 (short transmembrane mitochondrial protein 1)
- Gsn (gelsolin)
- Atp5pf (ATP synthase peripheral stalk subunit F6)
- Atp5mf (ATP synthase membrane subunit f)
- Nudt8 (nudix hydrolase 8)
- Cox6a2 (cytochrome c oxidase subunit 6A2)
- Eif4a2 (eukaryotic translation initiation factor 4A2)
- Cox7a1 (cytochrome c oxidase subunit 7A1)
- Phyh (phytanoyl-CoA hydroxylase)
- LOC100503721
- Tfb2m (transcription factor B2, mitochondrial)
- Tpi1 (triosephosphate isomerase 1)
- Rps2 (ribosomal protein S2)
- Ndufb10 (NADH:ubiquinone oxidoreductase subunit B10)
- Atp5f1b (ATP synthase F1 subunit beta)
- Nppb (natriuretic peptide type B)
- Atp5mc3 (ATP synthase membrane subunit c locus 3)
- Tomm5 (translocase of outer mitochondrial membrane 5)
- Rpl13a (ribosomal protein L13A)
- Rps25 (ribosomal protein S25)
- Ttn (titin)
